# Gold Sodium Thiomalate-8 mg/kg in Saline-Rat-Kidney-5d

Organism: Rattus norvegicus
Source: Enrichr library DrugMatrix
Set type: genes differentially expressed in rat or human cells and tissues after a compound
Resource: https://ntp.niehs.nih.gov/drugmatrix/

Up-regulated or higher (317):
Rps6, Calm3, Popdc2, Maf1, Cib1, Lamp2, Acox1, Clu, Rbm39, Sdcbp, G6pc1, Hpgd, Rab11b, Atp1b3, Pold4, Sparc, Zfp36l1, Cp, C1qa, Atp6v1c1, Csrp1, Acsl1, Rpl10a, Ehhadh, Rap1gap,
Cd53, Srsf11, Srsf5, Slc25a20, F3, Copb2, Rpl10, Rab17, Snx33, Acaa1b, Arf4, Cnnm3, Gamt, Cd44, Fos, Minpp1, Dennd5a, Clec4a3, Ywhah, Hspa5, Psma1, Mpp1, Cubn, Slc3a1, Cdh1,
Jak3, Tgif1, Slc25a10, Myh9, Rps15, Spp1, Tmem150a, Fkbp1a, Ppp2ca, Serping1, Sulf2, Rad23b, Dao, Ethe1, Acadvl, Rpl39, Adtrp, Ctsf, Pgrmc1, Nedd4, Thada, Ephx1, Capn15, Hmox1, Snrpel1,
Slc31a2, Prlr, Bsg, Pmpca, Dusp5, Agtrap, Smad5, Litaf, Ddi2, Eln, Arl1, Fhl2, Anp32a, Hmga2, Slc6a18, RGD1564906, Psmd6, Fmo1, Tmem176a, Arap1, Hprt1, Pnrc2, Erlin1, Selenow, Fbxw11,
Ttyh3, Tmbim6, Nek7, Tspan3, Atp5f1d, Cdc42, Itgb1, Ltbp4, P4hb, Ndrg1, Pdia3, Gk, Anxa5, Clcnka, Fzd5, Nit1, Gpx2, Epcam, Lcn2, Wls, Cyp4b1, Phb2, Tacr1, Dynll1, Entpd4,
Rab5if, Cltrn, Hnrnpa1, Acadl, Tpm4, Nlgn2, Nme2, Pnrc1, Scamp4, Atf3, Col18a1, Ppp1r9b, Plcg1, Bbs2, Slc38a3, Ccz1, Rb1, Stk10, Nipsnap1, Znrf1, Rack1, Slc22a12, Usp14, Ctss, Shb,
C1qc, Spon1, Clta, Aadat, Sf3b2, Cd74, Tpt1, Cbx6, Cxxc5, Snw1, Gstm1, Nid2, Ubqln1, Cideb, Rhoc, Enpep, Slc25a25, Vim, Npc2, Pbld1, Rps20, Prpsap2, Pecr, Vdr, Sik1,
Ldha, Wbp2, Txnip, Serp1, Ctsd, Agrn, Rab11a, Rin2, Plpp2, Acaa2, Tsc22d1, Rpsa, Cltc, Canx, Hspa8, Mrps7, Rnf19a, Id3, Vnn1, Upb1, Ccni, Ldhal1, Bckdk, Bcas2, Faap24,
Nudt21, Nisch, Tmem50a, Pdia4, Manf, Itpr3, Gstt3, Adam10, Sert1, RT1-Da, Slco4a1, Rheb, RT1-DMb, Tspan8, Acss2, Tubb5, Cxcl10, Adamts1, S100a4, Tsen34, Tyrobp, Npm1, Lgals3bp, Adi1, Rps11,
Tst, Junb, Taldo1, Nherf1, Atp5pb, S100a16, Anxa1, Ctbp1, Ece1, Lgals3, Prdx1, Ibsp, Cyb5a, Zfp36, Grhpr, Pccb, Cyp2e1, Psme2, Ube2z, Mgst1, Apoe, Ranbp1, Ephx2, Suclg1, Slc34a2,
Slco2b1, Ccl6, Serpini2, Rps10, Cd63, Spry1, Mal2, Serpina3n, Cela1, Zeb1, Pck1, Abcc4, Adam15, Xylb, Cdkn2c, Cnppd1, Ptger3, Plat, Glyatl2, Slc37a4, Depp1, Dcn, Degs1, Mat2b, Decr1,
Amacr, Nfe2l2, Clic4, Slc22a5, Stradb, Pklr, Crym, Shisa5, Emc3, Havcr1, Vdac2, Lyz2, C1qb, Loxl1, Gem, Guk1, Cxcl11, Mrps5, Pttg1ip, Gadd45a, Ip6k1, Vmp1, Gda, Btg2, Cdc5l,
Ctla2a, Hk1, Plau, Sar1b, Slc27a2, Akr1b1, Lrpap1, Arf5, Ermp1, Ghdc, Arl8b, Ndel1, Manba, Gpnmb, Ube2b, Git2, C2

Down-regulated or lower (283):
Acat1 Acsm2 Adss2 Auh Akap17a Akr1a1 Akr7a3 Alas2 Aldh6a1 Anpep Apcs Araf Arl2bp Arpc1a Atp1b1 Atp5f1a Atp5f1c Atp5mc1 Atp5mc3 Atp5mf Atp5po Atp6ap2 Atp6v1a Babam1 Bach1
Banf1 Bdh2 Bex3 Bkgd C13h1orf115 C20h6orf136 Ca2 Calb1 Calml4 Ccdc47 Ccn2 Ccng1 Cdip1 Cdo1 Ceacam9 Cept1 Cfl1 Chchd3 Chd1l Cisd1 Cisd2 Cisd3 Cmbl Cmpk1 Cndp1
Coa5 Col4a5 Col6a3 Comt Coprs Cops6 Copz1 Crtap Cryab Cryz Csad Csde1 Cstb Ctsh Cx3cl1 Cxcl12 Cycs Cyp2c11 Dcxr Defb1 Dek Dio1 Dpp4 Dus1l Dusp2
Dusp7 Echdc2 Echs1 Eci3 Eef1b2 Eef1g Egf Ehd1 Eif5b-ps1 Enpp3 Eps8 Etnk1 Fads1 Fahd2a Fbxo9 Fhl1 Fkbp5 Fmc1 Fmo3 Folr1 Fth1 Fuom Furin Fxyd2 Galm
Galnt11 Galnt2 Gatm Gbe1 Gc Gclc Gclm Gdi2 Ggh Gipc2 Glod5 Glul Gng13 Gnpnat1 Gpha2 Gpx3 Gsta2 Gstp1 Gucy1b2 Haao Hadh Hao2 HIAT1 Hibadh Hmgn1
Hnmt Hsbp1 Hspbap1 Hspe1 Iah1 Idh3g Igfbp3 Igsf11 Immt Kat14 Katnbl1 Kcna2 Kiaa1191 Kifc1 Klk1b3 Pnp Kmt2b Krt7 Lactb2 Lamp1 Ldhb Ldhd Lgalsl LOC103690178 LOC302085
LOC690109 Luc7l2 Lypla1 Med25 Mgat4b Micos10 Mif Mrfap1 Mrpl15 Mrpl16 Mrpl28 Mrps12 Mrps25 Mrps33 Mrps35 Msmo1 Msrb1 Mtch2 Mxd4 Nat8f3 Ncbp1 Ndufa3 Ndufa5 Ndufaf7 Ndufaf8
Ndufb5 Ndufb7 Nit2 Nlrp6 Nnt Nr0b2 Nrep Odc1 Osgin1 Pah Palm2akap2 Park7 Paxx Pcca Pgap6 Pgk1 Ppp1r12c Prkar2a Proc Prodh2 Prph Psat1 Psmd2 Psmd4 Psph
Ptcd3 Pth2r Pts Pyroxd2 Rab29 Rabl6 Rarres2 Rbp1 Rdh16 Retsat Rida Rnasek Rnf5 Rpl23 Rpl29 Rpl6 Rpp14 Rps17 Rps19 Rrp7a Rtcb Rtl8a S100a1 Samm50 Sat2
Scnm1 Scoc Sdhb Sdhd Selenof Selenop Sephs2 Sfrp2 Slc17a5 Slc22a1 Slc22a2 Slc25a30 Slc39a8 Slc3a2 Slc4a4 Slc6a8 Slc7a12 Slc7a7 Slco1a1 Smagp Smpd1 Sod1 Sorbs1 Spop Spp2
Sptbn1 Stard7 Sult1c2a Sumo3 Tbca Tcea3 Tceal9 Tff3 Tgm2 Tgoln2 Thnsl2 Timm17a Timm21 Tln2 Tmed9 Tmem183a Tmem256 Tmlhe Tns1 Trappc1 Txn1 Ugp2 Umod Uqcrh Uso1
Usp5 Vps36 Vps51 Wdr1 Ybx1 Ybx3 Ythdf1 Zc3h15-ps3
